Zardaverine
Homo sapiens, Enrichr library LINCS L1000 Chem Pert Consensus Sigs

Set type: genes differentially expressed after treatment with a drug or compound
Resource: https://maayanlab.cloud/sigcom-lincs/#/Download

Up-regulated or higher (240):
ABCC5, ADAMTS3, AGR2, AKAP8L, ALDH1A1, ALDH2, APOD, ARG2, ARHGAP29, ARHGEF2, ASPN, ASRGL1, ATG101, ATP13A1, ATP2A3, ATP5F1D, BAD, BAG1, BCL2L1, BCL7B, BRD4, BSG, C2CD5, CA12, CA2,
CAPN1, CARMIL1, CBS, CCDC86, CD163, CD55, CDC25A, CDC34, CDCP1, CEACAM5, CEBPA, CFD, CFTR, CHP1, CLGN, COPE, CRY1, CYBA, DACH1, DCN, DDX18, DDX39A, DDX3X, DEFA5, DEPTOR,
DNAJA3, DNAJC12, DNAJC2, DOCK9, DPT, DVL1, E2F5, EDRF1, EIF3B, EIF3J, EIF5A, EIF5B, EMC7, ESR1, ETNK1, EVA1B, EXOSC4, FARSA, FBLN1, FHL2, FIS1, FUCA1, FUT1, G0S2, GCNT3,
GDF15, GFPT1, GNA11, GNL3, GOLPH3, HDGF, HOXC6, IDH3A, IFRD1, IL13RA2, IL20RA, IMP4, INHBB, INPP5A, INTS13, IRS1, ITIH5, KAZN, KCNK3, LAMA5, LBP, LIMK2, LMO2, LRIG1, LSM8,
LTBP3, LUM, LY6E, MAP2K2, MGLL, MMP3, MN1, MOCOS, MRPL12, MRPS12, MRPS2, MRPS30, MSLN, MTHFD2, MTRR, MUC1, MX1, MYB, MYC, MYO5C, NADK, NAT1, NDUFA5, NDUFAF4, NDUFV1,
NLGN4X, NNMT, NOSIP, NUP58, NXN, OGT, OLFML3, ORC5, OSR2, P4HB, P4HTM, PAEP, PAXIP1, PCP4, PDCD11, PDE10A, PFDN2, PFKM, PHACTR2, PLAAT3, PLAC8, PLD3, PLEKHA5, PLPP2, PLTP,
POLG2, POLR2I, POP7, POU2AF1, PPIF, PPP1R14B, PRELID3B, PRKAR2B, PRKCI, PRKCZ, PROM1, PRSS8, PSAT1, PTP4A3, PTS, PUS7, PWP1, PYCR1, RBM6, REG1A, REV1, RGS2, RRP12, RTN2, RUVBL1,
S100P, SAC3D1, SCAND1, SCNN1A, SIAH2, SIK1, SIK3, SLC19A2, SLC20A1, SLC24A3, SLC25A32, SLC30A1, SLC35A3, SLC38A1, SLC39A4, SLC4A2, SLC7A1, SLCO4A1, SLTM, SMAD7, SNAP29, SOD2, SPINK1, SPINT1, SPON1,
SPON2, SPP1, SPRY1, SRM, SSBP2, ST6GALNAC4, STK26, STK39, SUB1, TCF12, TCF4, TES, TFB2M, TFF1, TFF3, TFPI2, TIMM13, TIMM9, TM9SF3, TMEM259, TMEM70, TOB1, TPD52, TPD52L1, TPPP3,
TSPYL5, TST, TWIST1, TXNDC9, TXNL4A, TYMP, UBE2M, UBE2S, UCP2, VPS51, WDR74, WTAP, ZBTB18, ZBTB35, ZNF593

Down-regulated or lower (248):
A2M, ACOX2, ACSM5, ACTA2, ADAT1, ADD3, AK4, ALCAM, ALDH5A1, ALDH6A1, ALDOC, ALOX5AP, ANXA1, ANXA2, ANXA6, APOBEC3B, AQP3, AQP9, ARG1, ARHGDIB, ARL6IP1, ARNT2, ARPC5, ASPM, ATP5F1C,
B4GALT4, BAG3, BAMBI, BBOX1, BCAS3, BCL2A1, BHMT, BNIP3L, BPHL, BPI, BTN3A1, BTN3A2, BTN3A3, BUB1, CAMK2N1, CAP1, CAPN3, CAST, CAV1, CCL5, CCNA2, CCNG1, CCR7, CD52, CD59,
CD96, CD99, CDC42, CDH1, CDH3, CDK14, CDKN1B, CEACAM1, CENPF, CLDN8, COG7, COL4A5, COXFA4L2, CRABP1, CRELD2, CRYBG1, CST7, CSTA, CTNNB1, CXADR, DAZAP2, DENND1B, DEPP1, DHTKD1, DIAPH2,
DIO1, DIPK1A, DPYS, DSP, DYSF, EFCAB14, EHHADH, EIF1AY, F8, FABP7, FAIM, FERMT1, FGGY, FLNA, FMO2, FMO4, FN1, G6PD, GATM, GCA, GDI2, GIMAP4, GPR137B, GPR65, GSDME,
GSTZ1, GZMK, HMGB2, HMGCS1, HMGN1, HMGN2, HMMR, HNMT, HOPX, HPD, HSP90AA1, HSP90AB1, HSPA1A, HSPA6, HSPA8, HSPB1, ID3, ID4, IDI1, IFI16, IL1RN, IL2RG, IL7R, INSIG1, IRF6,
KCNJ15, KCTD12, KDM3A, KDM5D, KIF14, KIF20A, KLF2, KLF6, KRT14, KRT17, KRT5, KRT6A, LBH, LITAF, LPAR6, LSP1, LTBP1, LTF, LYST, MARCKS, MARCKSL1, MGAM, MMP12, MMP8, MPO,
MSMO1, MYL12B, MYO5A, NBR1, NDFIP1, NDRG1, NEBL, NES, NIT2, NKG7, NMRK1, NR2F1, NRP1, P2RY13, P4HA1, P4HA2, PADI2, PAH, PALLD, PARP8, PCK1, PCOLCE2, PCSK1N, PCTP, PCYOX1L,
PDIA3, PFKP, PGAM1, PGAP3, PHLDA1, PIPOX, PIR, PJA2, PLEKHB1, PLG, PLP1, PNRC1, PPBP, PRTN3, PSMD10, PSRC1, PTGER4, PTPRK, PTTG1, RAB32, RAI14, RBMS1, RCBTB2, REEP5, RGS4,
RHOB, RHOBTB1, RHOC, RIN3, RNF167, RPS4Y1, S100A10, S100A2, S100A7, S100B, SELENOP, SELL, SKAP2, SLC15A2, SLC17A1, SLC37A4, SNX10, SORL1, SOX10, SPARC, SPRR1B, SVIL, TACC1, TACSTD2, TAGLN,
TAOK3, TARBP1, TARP, TBX2, TBXA2R, TFPI, TKTL1, TM4SF1, TMBIM6, TPM4, TREM1, TRIB2, TRMT2B, TRMT5, TTLL1, TUBA1A, TUBB2A, UGP2, UPB1, VCL, VPS35, WFDC1, YWHAZ
